CRCGN015_MCF10A.TP53.M_24H:P21
Homo sapiens, Harmonizome dataset Carcinogenome Chemical Perturbation Carcinogenicity Signatures

spironolactone 11.24 um perturbation at 24 h in MCF10A.TP53.M (Carcinogenome)

Set type: small molecule perturbation
Association: gene-small molecule perturbation associations by differential expression of gene following small molecule perturbation
Measurement: gene expression by L1000 assay

Increased expression (573):
ADGRE5, E2F2, UBQLN2, CNRIP1, PPARG, MKNK1, PKIG, RAB31, H2BC12, ZFY, GABRA1, KDM5D, DNTTIP2, DUSP14, TXNL4B, NLRP2B, DDX3Y, ZDHHC6, FHL2, WDR7, EIF1AY, GZMH, SACM1L, CASP8, ZNF451,
CLPX, USP9Y, SRC, PTPRJ, ABCB6, NAA11, C8A, SH3GL3, KLF8, TMEM50A, KCNMB1, ACAA1, SLC1A3, CFHR3, WNT16, PAX9, BUB1B, DNAJB2, CRLF1, NLGN4Y, CBLIF, AP4E1, UBP1, LMOD1, DIO2,
LAG3, HCFC2, BRIX1, MTRF1L, CDKN2AIP, RIPPLY2-CYB5R4, GPR22, HPR, SH2D2A, EZH2, TAF7L, TBPL1, VCY1B, AMDHD2, SLC30A10, ATP4B, SLC12A5, ATP6V1D, TGM3, TESMIN, BHLHE40, SLC35A3, HPGDS, CDH20, AFF4,
TNFRSF9, ZNF460, MBNL3, UTY, RBMY1J, ZNF480, ATP4A, RPH3A, CFHR5, CACNG2, PRKAA1, HCRT, METTL16, ECD, CPNE2, IL12A, CDH18, SUV39H2, XIAP, FPGT-TNNI3K, ANKRD34C, AKR1C4, H2BC11, CTLA4, P2RY10,
AKT2, PLA2G15, CYP4F11, TNIP3, DNAJC24, H1-2, ADGRB1, LIPF, CENPC, ARL8B, KIT, GRM1, CCL16, NABP1, RAB27B, MED31, H2BC17, PREX2, DOK2, IL2, RASGRF1, GTF2A2, TESPA1, SNCB, RINT1,
ICE1, EPB41, PDE12, KCNE2, ANKS1B, VAV3, ITGAE, EYA3, ABCB11, DUOX2, EPN2, FSTL4, ATG5, VPS50, PAQR5, AGPAT3, CWF19L1, NYNRIN, BSN, ADTRP, MAP3K19, MTSS2, FERRY3, ADAM18, PHKG1,
ACRV1, DDX51, SSX1, CUX2, SLC8A2, KLRD1, PRAMEF26, ARK2N, QRSL1, ZNF571, MASP2, KLRC4, H2BC9, MPV17L-BMERB1, MRPL44, CRTAM, COL4A1, MORC1, CCDC177, MDM4, TSPY2, MGAT4A, OR1G1, LBX1, ZNF254,
CACNB4, TEF, WDR4, MCPH1, PIK3C2A, CMTR1, FRS2, OR7C1, SHH, MAFK, H2AC19, KATNBL1, SPICE1, SLC17A7, C8B, CASS4, TACR2, ANTXR1, RSU1, ADCYAP1R1, TAS2R13, TRPM2, ZNF280A, KCNQ3, PADI3,
CYP7B1, HRK, STAM, TBX21, QSER1, IL17F, ZNF37A, ERN1, FRG1, DENND2B, GPR25, GABRA6, SLC67A2, YME1L1, MSTN, PYCR3, KHDRBS2, ZNF407, NTN1, EPHA4, SRRM5, KMT2D, COL19A1, CD8B, POU3F4,
HBB, LY6G5C, ASB4, TSPAN2, NEK11, TIMM17A, TMEM151B, CTNNA3, MELTF, TLK2, IFT54, BARX2, NTSR2, SP4, GABRA3, PKP3, ANKRD37, CLUL1, CD58, IRS4, DUSP21, TSKU, AGBL3, MAGEC2, CD33,
DNAAF8, TENM1, LRRTM2, CRYBA4, APOC2, SIDT1, GBP1, TMLHE, PHYHIP, CUL2, GZMA, NR2C2, CBLN1, LOC100996750, GABRQ, ZNF507, STYK1, TLR6, CRHR2, PSMA2, ZKSCAN8, TRMT61B, PLAAT2, SAGE1, IBSP,
CYP19A1, LNPEP, CYP7A1, AFF3, TNRC6B, FBXL2, HTR1D, GABRG2, PGM5, MCF2L2, CSF1, CCL5, ACKR2, LCN1, TBR1, NEUROD2, FAT1, KRT36, F2RL2, MTMR7, TRMT11, XCR1, KNL1, JPH2, NUP88,
YTHDC2, MS4A5, MRM3, ZNF675, LMTK2, FASTKD2, FEZF2, IKZF2, RFX3, SMARCA5, OR2S2, FOXE3, AMELX, ADH7, ADAMTS8, TLL1, HPGD, IKZF3, FAM3C, TBX5, SNAI1, LGALS12, RASA3, PRKAA2, TEX12,
ATOH1, TMEM242, FAAP20, AKR1D1, KRT38, APOL1, GJA5, CYP24A1, OR12D3, NPVF, THPO, RAB21, CXCL11, PARP11, PTPN4, FAM135A, CT55, SEC14L4, MTPAP, PRKCE, NEMF, FOXF1, OVOL3, CYTH4, AKAP5,
DLGAP2, ADAM20, PRPF18, ASCC3, FOXA2, MEPE, TEC, GFRA4, CCL7, MC3R, CREB1, USP3, GADD45G, FOXN2, DLX6, BCL2, TMOD3, KRTAP1-3, SPRING1, COLQ, LATS1, ABCF1, BTBD3, NKX6-1, MORC3,
GCM2, KLHL26, MS4A2, TTPA, IRF1, TLE2, KCTD20, NPY2R, GLP2R, ADGRL1, COL4A6, CDY1, KIAA0408, FSHR, PPP1R3A, DUSP11, SEMA7A, S100A5, PURG, INSL6, ITGB7, NSUN7, ACSM1, DRD5, BFSP2,
EFNA2, PBXIP1, OR2J3, PACC1, FAM204A, SETMAR, DCHS2, TRPC5, DNAH6, CABP5, TRIM25, ZNF585B, CDH8, SLC5A7, EN2, OVOL1, DCAF17, KRTAP9-9, MBL2, TSPAN6, PRKG2, PPIC, PCYT1A, PCDH17, SOSTDC1,
PAX6, ZNF780B, TRMT9B, KCNA2, LGALS1, SLCO2A1, OR52A1, MRPL19, NPPB, FAM13C, SLC8A1, IFNA5, PRLR, TNFSF18, SPO11, HCRTR1, DNAH3, PLA2G2F, CHRM3, LINS1, GJB4, APBA1, ASIC2, OTUD7B, ISCA1,
EFR3B, NKX3-2, SPRYD7, TMOD2, ZBTB33, CD84, IL21R, PLEKHA2, TTC22, SLC25A30, ANKRD40CL, RASSF9, DNAJA2, BRDT, PPEF2, ADGB, SLC22A14, KANSL3, HES2, TFDP3, LIM2, FRS3, ZXDA, CHD6, ZNF821,
ANAPC2, SIRT4, CIBAR1, CDKL1, KCNJ6, CYLC2, TMEM259, BRD9, ATP8B3, MKLN1, OMP, BCHE, VSX1, DDI2, CAMK4, CRYBA1, CPED1, HS6ST1, FRMPD4, GLRA2, SLC9A2, MAP3K14, INSL5, MSRA, E4F1,
SOCS4, TSPO2, KCNH1, HTR3B, GRM2, CCDC70, PCIF1, OR2F2, HBE1, PDHX, TJP1, CNTN6, PAPOLB, FGF12, RERE, SGCB, TSSK2, CNKSR2, CFAP43, IFNG, PRDM13, MCHR1, HTR5A, FBXO40, AMELY,
MLLT11, GCLC, ZNF141, KISS1, ZER1, PSMD10, IFT22, CLDN14, PKD2L2, NOX3, FUT9, HPD, CKB, KPNA5, SLC6A16, CCNT2, PHEX, ENDOU, BPNT2, LRRC40, CD6, OR5I1, SH3GLB2, RXFP3, SLC12A6,
SIX2, F13B, BZW2, IL4, GABRD, P2RY6, YAF2, PBOV1, IL15RA, GNLY, TAS2R4, SLC25A4, RAB30, GHR, GCNT4, PRAMEF10, FOXL1, CETN2, DPF3, NEUROD1, CST8, ZNF556, CHRNA4

Decreased expression (120):
XPNPEP1, DDIT4, VAT1, NLRP4, CDK4, CHMP4B, CCDC86, MYBL2, UFM1, PCCB, DHRS7, SMC1A, CDC45, HADH, PUDP, CNDP2, UBE2C, PLK1, DDB2, MAPKAPK3, ADD3, GFUS, ATP6V0B, STXBP2, PSMG1,
TSPAN3, PIGP, KIFBP, PDZD8, SGK1, UBR7, EXOSC8, ACOD1, STT3A, NUP93, SERINC5, PSME1, ST6GALNAC2, TFDP1, TM9SF2, HSD17B11, TCFL5, MKNK2, RUVBL1, INTS3, PHKG2, IARS2, LOC112694756, GRN, CDC20,
MRPS33, STUB1, ACOT8, THYN1, HSPA1A, EBNA1BP2, NUDT9, POM121C, RPS5, ATIC, INSIG1, TCEA2, UBA1, LBR, ENTREP3, ADAT1, LAMTOR2, PROSER1, NDUFB11, PGM1, ETFB, CDKN1B, GNG5, ARHGAP19, ZC3H4,
WASHC3, THAP4, ARID4A, GSTZ1, TXLNA, TOMM34, MRPS18B, ZXDC, ESD, PPCS, CD302, DDX42, NANS, PGLS, CANT1, RPN1, RCN3, CXCL2, MUS81, G3BP1, SYBU, ARPC1B, HIRIP3, SNX6, STEAP3,
NUDC, TAF12, AIMP2, MRPS31, IGF2BP2, SPAG7, FTO, NGRN, ACTMAP, NCAPG2, CDK2AP2, ELOF1, SLC43A1, CDCA8, EIF3CL, MPZL1, KIF2C, EMC9, FAM114A2, HNRNPA2B1
